Set: CRCGN016_MCF10A.TP53.M_24H:L22
Species: Homo sapiens
Database: Harmonizome dataset Carcinogenome Chemical Perturbation Carcinogenicity Signatures
Description: hydroxyprogesterone caproate 99.78 um perturbation at 24 h in MCF10A.TP53.M (Carcinogenome)
Set type: small molecule perturbation
Association: gene-small molecule perturbation associations by differential expression of gene following small molecule perturbation
Measurement: gene expression by L1000 assay

Increased expression (1000):
CTSL, HMOX1, P4HA2, TXNRD1, CXCL2, GFPT1, DDX10, NUCB2, GLRX, CCNA1, POLD4, PCK2, DNAJB9, RAP1GAP, WIPI1, MTHFD2, SQSTM1, DNAJB2, WIF1, HYOU1, WFS1, LRP10, ARMCX3, PTGS2, SLC35B1,
AGR2, LOC128125814, LARP6, FOXO4, ARHGEF2, COPG1, FKBP14, UGDH, PYCR1, IL1B, SLC7A11, STXBP1, FICD, FAM114A1, GMPPA, BNIP3L, NDEL1, PRAF2, TM9SF2, GOLT1B, MAP1LC3B, HDLBP, SLC2A10, UFM1, CHIC2,
GRB10, SLC1A4, NIT1, CADM1, YIPF3, TRIB1, COMP, TMEM39A, CARS1, ABHD4, STX1A, DNAJC3, SIL1, CXCL3, CCDC92, CHAC1, ATG13, P3H1, MMP1, KLHL21, HERPUD1, GARS1, DYRK3, IER3, MANF,
KCTD5, ACVR1, ATOSB, RELB, IGF2R, SERPINB8, HSPA13, STX5, CDPF1, TERF2IP, MAP1B, CANT1, STT3A, PHGDH, BSDC1, PLAUR, CALU, STXBP2, TBC1D8B, RPN1, ST6GALNAC2, MACO1, DNAJC1, NFE2L1, EDEM1,
ACBD3, MED8, TMEM59, ARF4, PGM3, NPC1, GTPBP2, ASNS, ABCG1, PPP2R5B, ARCN1, CSGALNACT2, COPB1, CCPG1, ALAS1, SLC17A5, ARFGAP3, SEC24A, COPZ2, AARS1, CASK, TRAK2, SUCO, MAFG, KDELR3,
TXNDC15, TMEM214, XPOT, P4HB, AVEN, P4HA1, FYN, MAGED2, UBQLN2, SLC6A9, TXLNA, MLPH, LOC114841035, MBD5, TES, IL1A, ATF6, GDI1, KCNK1, ZC3H12A, UGGT2, ANO1, GPC1, TPBG, CSF2,
CIRSR, VSIG2, RUSC2, NRBF2, RABAC1, TMEM184B, SARS1, GRIN2C, SCCPDH, ATP2B1, FUT1, DLGAP4, EIF4EBP1, SEC62, GALNS, EIF2AK3, WARS1, TRIB3, GORASP2, CALCOCO1, SERINC3, SEC22B, HSPA5, SEC24D, CEBPG,
SEC31A, ISG20, YIPF2, G0S2, VEGFC, GID4, PFKFB4, MLLT11, PJA2, FHL2, SLC31A1, PGPEP1, MYDGF, ALOXE3, AGPAT4, MFGE8, OS9, GABARAPL1, ERCC1, PDXDC1, CAVIN3, SHMT2, NUPR1, SLC50A1, ATF4,
OSGIN1, TFF1, MAGED1, PORCN, ZNF358, STAM2, SLC30A1, EGR1, LAPTM4A, GPER1, CYB5R2, ATXN1, NANS, OSBPL2, LIF, OPLAH, SLC33A1, YPEL5, ZNF586, PJA1, TSC1, DNAJC12, HMGCL, GCLM, RRAGC,
RAB4B, ITGB5, SSR3, USO1, RAB8B, CNRIP1, YIPF6, CEMIP2, VAT1, LIN37, GK, UNC5B, TUFT1, WDTC1, CACFD1, TM9SF3, DUSP8, STX4, CUL7, NBAS, IL6, SEL1L, GOLGB1, INHBE, KIF3B,
ITFG1, PMAIP1, RRBP1, VEGFA, AP1G1, ITGA5, INHBA, RHOQ, PIGV, ST3GAL1, P2RX4, TF, DCSTAMP, ULBP2, ENPP1, KDM6B, WDR13, TFE3, RAB3GAP1, IL1RAPL1, ATF3, PTPRE, ABHD8, OTUB2, SLC28A3,
STAMBP, NCF2, NMNAT2, IDUA, TMCC2, FST, CNTN2, FOS, APLP1, IL11, TMEM41B, VAMP4, OSBP, BHLHE40, SLC1A5, HBEGF, SDK2, SCG5, PLD3, CLDND1, SYNGAP1, CNMD, TRIM8, TCIRG1, TTC17,
MATN4, SKIC2, CUEDC1, TFF3, CA6, ECH1, CST4, ALG11, GSTZ1, ZC2HC1C, KIAA0513, NGF, SARAF, MAP3K20, SEC61A1, COXFA4L2, SLC3A2, PPIB, IL36RN, QSOX1, GPX2, EVA1B, HIVEP1, ULK1, RALA,
TSG101, KIF13B, CREB3L1, PTHLH, SNAP25, SLC22A17, THY1, KCMF1, CRELD1, ITGA2, ANXA10, DLX5, ZNF516, DERL2, NCK2, GCC2, RPN2, SCFD1, MOG, ZNF536, TSPAN5, TMED9, HHIPL2, LYPLA1-TCEA1, MAP4K4,
POPDC3, SUPT3H, TMEM45A, MPPED1, ADRA2C, HS1BP3, LPGAT1, B4GALT4, NPPA, RNF39, PDIA4, TFG, CXCL8, PFKFB3, CD36, GDF5, GAA, SEMA5A, IFRD1, ZFAND3, POMT2, IFT20, VPS11, STUM, CHPF,
GABARAPL2, SEL1L3, PLEKHO2, COL5A3, RCN3, RASAL1, AKAP17A, EPHX1, WNT5B, CREB3L2, CDCP1, CNNM2, AHSP, TRPV4, SLC2A1, PHF20L1, CCS, RAB1A, SIRT2, CLDN14, OLAH, DAGLA, TMEM53, MAGT1, LIN7A,
PAPPA, STC2, CHPF2, SDC4, BAMBI, GOLGA3, SERINC1, TWF2, LOC107985101, IQSEC2, DRAP1, WBP4, IFI6, TAGLN, PYGB, PPP1R15A, ZRSR2, PPP1R11, LGMN, APH1B, KAZALD1, GNL1, SPCS2, IRF9, NMRK1,
MSRA, PSAT1, YARS1, IRF7, PLEKHS1, AMN, ULBP1, PLPP3, MBD1, DYNC1LI2, SDC2, STAG3, DNAAF11, FBN2, PTPRD, CCL22, PINK1, RNF103, S100P, HYI, N4BP3, FNDC3B, HAO2, HSP90B1, WSB1,
COL11A2, SLCO3A1, COL1A1, TNFSF11, MAN2A1, MMP9, TTC3, PDGFA, GNA15, CEMIP, SLC12A2, LMTK1, ARFGAP1, ITPRID2, IGFBP3, CDK2AP2, MUC13, PSEN1, SEPTIN5, B3GNT3, PRRC1, MRC2, RB1CC1, YIPF4, PLAU,
USP11, WBP1L, ANKRD11, ELAPOR1, AMPD3, LRP12, UBXN7, BEST1, TAC3, NALF1, TBL2, DAD1, PPARG, SLC67A1, PENK, NOL3, CYP27A1, MARCHF3, PIEZO2, MOSPD2, RRAS, CUTA, NEUROG3, IRS1, BICDL1,
STK10, MOBP, KLC1, TDRD3, PTGER1, GJC2, AMPD2, MINDY1, ADAM17, LOXL2, HSF4, CD55, RPS6KA2, CAMTA2, SH3GLB1, CYP27B1, NT5E, SMPD3, CTIF, ARL4D, RMC1, PHLDA3, ARMCX6, DST, CDC16,
GPR137B, SHC2, TOM1, TBC1D19, ACKR3, AZU1, INHBB, LHFPL2, SRPK3, MICAL2, CRELD2, ACOT13, DNAJC10, ATP1B1, PI4K2A, RPS6KA6, YIF1A, CXCL5, ITGAV, TOX3, MANBA, NHLH1, INSR, GOLT1A, WNT11,
RIOK3, SOX9, UBE2L6, UNC13A, CYP26A1, LONRF3, GPR153, ACAN, CST1, RAB11FIP5, SPATA2L, KIFC3, TNP1, ELAVL3, ADAM8, CCRL2, TAGLN3, FABP3, ABCA5, ADARB2, TMEM40, PRSS22, PHF21A, GPR107, TMEM127,
CTF1, PAOX, SEZ6L2, DYNC1I1, YIPF1, IST1, NXPH3, ADAM12, CSNK1E, SEC16A, ZNF423, PLD2, BCL2L2, EVX1, CLK3, ASAP2, CRISP2, ENTPD7, RAB17, SLC39A7, ELMO2, ANXA5, MAP7, BCAS1, SLC38A1,
BBOF1, LPXN, RABGEF1, ZBTB22, MSI1, GPATCH2L, TEX14, PLPP2, HAL, FBXL7, HBA1, CKAP4, DNASE2, ZFR2, TTLL7, ZNRF4, SIK2, ZCWPW1, HOXA3, ZFYVE16, PLEKHM2, TNFRSF10D, LMX1B, SYT1, RCN1,
ABCA2, EMILIN2, HYAL4, CST2, KRTAP1-1, NUP58, THBS3, KCTD17, TMED7, THBS4, TP53TG5, CTSF, SH3D19, UAP1, KIAA1614, P3H3, BPNT1, CLN8, CLCN4, COL9A2, IL17B, PLEK, PAMR1, MYO5A, PRKRA,
AQP9, GDPD5, FKBP9, PRND, SEC23B, ANKRD44, MMP24OS, GRM3, OPTN, SMARCAL1, RAP2A, ADAMTS5, CNKSR3, SIRT1, MINDY3, LUZP1, RHCE, BLVRB, PRSS23, ATXN3, ANG, MEF2D, COL16A1, SSR2, PSD3,
VIPAS39, SERTAD3, ACADVL, SERP1, PLCH2, MTCH1, TMUB2, PAPPA2, MORN1, SH2D2A, DAB2, FAXDC2, NTRK2, ABCC1, ZFPL1, UBTD1, ADAM2, TCP11L1, HOOK3, ZBTB43, NAGK, COPB2, SERINC5, TECPR2, SQLE,
CPLANE2, HTR1A, KDM4C, SHOX, ZNF222, GCNT1, MNT, RTN3, PLPPR4, GBA1, CCL20, MEF2B, GPD1, ADAMTS2, CYP19A1, BRAF, MATN1, GABARAP, EIF2B4, FKBP1B, ADGRG3, RETN, FLRT2, BCORL1, IGSF1,
SLC22A2, GAREM1, KCTD14, CYP39A1, ACVR2A, MYH9, SLC12A4, RYBP, SEC63, SLC29A3, GCC1, RUNX1, PCDHA10, FEM1C, FZD8, LPAR2, RGL4, TBC1D17, B3GALT5, SRP19, ENTHD1, PODNL1, LOC127933115, SHISAL1, PDZD7,
RBM4B, MILR1, NPY5R, RNF24, GLG1, EDIL3, DNASE2B, SLC47A1, AVPI1, TESK1, RUSF1, KIF26B, MALT1, ITCH, GBE1, PLK3, NNAT, SEMA3B, MAFF, LHX3, GNB5, TM7SF2, FBXO2, PHF1, CREB3L4,
RBP3, RUNDC3A, UBXN6, EIF4G3, SLC1A2, HLCS, ALOX12B, IBTK, SLC2A6, CDK5RAP3, INPPL1, SMIM10L1, SYNGR3, AMPH, RWDD2A, CYP4F11, FRYL, BDKRB2, NRG1, MAP4, COL8A2, LMAN2L, NOCT, MCF2L, ICAM5,
MAG, GABRB3, BRINP1, AACS, S100A12, RABEP2, PIGT, CELSR3, MYLK, ABCA1, ALAS2, USP47, SPHK1, ATP9A, SLC44A1, LAMC2, APOD, FBLN2, SPANXB1, NPFFR1, DCUN1D2, FADS2, SLC9A1, NKAIN1, CPNE6,
USP9X, CETN1, TPP2, CRLF2, EPB42, RNF10, NGB, CHRNE, GRIN2A, MARF1, COX7A1, PPBP, WIPI2, ANO10, SHC1, GJB4, MOGAT1, EFCAB6, ECM1, CD248, ORAI3, CTBS, NR5A1, WHR1, CPQ,
PLIN2, KEL, NGFR, HBD, AMH, TNS4, GARRE1, ARID3B, NOS1AP, CDSN, ELOVL1, GALC, FN1, COQ10B, LOC124900275, LOC122526780, HOXB1, EBF2, AMBN, FZD10, AMIGO2, CLCF1, CEP104, SEMA6B, PARP6,
DXO, LOC124906748, CREB5, UBQLN3, LOXL1, EHD1, ZMAT4, LRCH3, RNFT1, KDELR2, CSF3, CRAT, ELL, STC1, GPKOW, ZFP69B, CLTCL1, PPARD, SCGB2A2, SHCBP1L, ACTL7B, GPT, BCAS4, SNPH, GDAP1L1,
COL9A1, HIPK1, SOWAHC, CDON, DDAH2, REM1, DDX42, TCP11, ATP2A3, ZIM3, SEC61G, INO80B, KIF1A, TRPA1, SYT13, DLX6, PTX3, TMED10, RNASE4, ARSF, TRIM36, ATP4A, ZNF235, ADAM9, ELF4,
DKKL1, KIF21B, PCYT1B, ZCCHC24, AIFM2, NDRG1, SPSB1, POFUT2, GSDMB, ATG2B, SAGE1, COPA, CLTC, TENM3, BPGM, MXD1, STXBP6, PEX19, FAAP20, PDIA6, BGLAP, PRLH, SLC34A1, GOSR2, MBTPS1,
TNFAIP6, TLE3, CBARP, JRKL, CST8, IL22RA1, TCHH, SEC24C, TMEM131, BET1, POLR3D, ITPR2, HDAC11, SGPP2, SMR3A, CPLX3, JAM3, KRT34, UBXN4, MTUS2, ZNF419, TMC7, PGLYRP4, SLC27A3, TRIM2,
SHANK2, AKR1B10, KCNA2, HMGCR, CATSPERH, OR10H3, CCNP, CLIP4, ARHGEF4, BRD2, ENO2, VCY1B, HAX1, ADGRD2, SLC36A1, DYNLT3, MOGAT3, PPP2R5A, PTPRN, RHOF, LOC124904942, HAO1, ARHGEF40, KCNG2, SLC25A20

Decreased expression (1000):
PCNA, CDC20, STMN1, MYC, MCM3, CCNA2, NUP85, POLE2, UBE2C, DCK, PSRC1, CDC45, KIF20A, TMEM109, CCNB2, CDK1, ADRB2, TOP2A, MYBL2, MAD2L1, TSEN2, BZW2, PAFAH1B3, PSMG1, SUV39H1,
TRIP13, HSPB1, BIRC5, C1QBP, KIF18B, AURKB, CD320, HDAC2, UQCR10, MCM10, NUSAP1, CDK4, ASF1B, S100A4, RUVBL1, GINS2, CDC25B, PLK1, PRPF4, AURKA, SLC25A10, FEN1, GINS1, KIF11, CCNF,
HMGB2, DLGAP5, MCM7, IARS2, KIF14, RFC3, OIP5, CENPM, FOXM1, SNRPE, NEIL3, HADH, TK1, CENPA, RACGAP1, RFC2, DNTTIP2, CDCA3, SESN1, LBR, NOP16, MRPS7, KIF4A, UCHL5, TTK,
NEK2, ASPM, CCDC86, NAT10, TRAP1, MRPL12, POLR3K, CCNB1, MCM6, MELK, ITGAE, NUP133, FANCI, DTL, POLR2H, KIF15, ABCE1, TIMM9, PBK, HACD3, DEPDC1, MCM5, HMMR, AUNIP, NUP205,
NCAPH, SNRNP25, LSM6, SPC25, PDSS1, ZWINT, DNMT1, RPIA, BCS1L, MCM4, TATDN2, VRK1, TSPAN6, NOL11, NHP2, UBR7, GRWD1, GPD1L, HNRNPF, SMARCD2, DBF4, BRCA1, CENPU, G3BP1, CHEK1,
CISD1, TACC3, DNM1L, GTF2A2, MRPL3, ERCC6L, TPX2, PRC1, PA2G4, MCMBP, CBX3, MRPL19, CDCA8, CENPN, TOMM6, DHX29, SYNE2, MRPL16, PARP1, NOP56, PAXIP1, POLA2, NCAPG2, SNRPG, SNRPD2,
SPPL2A, CPNE3, FASTKD3, CDT1, LMNB1, TARBP1, LSM3, CEP55, CDC7, ELAC2, WDR3, SRSF2, UNG, POLR1A, JPT1, PWP2, TIPIN, NOC2L, CHAF1A, RNPS1, DSCC1, CDK7, RAD51AP1, AMDHD2, CDC6,
MIS18A, DHFR, BRIX1, POLR2F, SPDL1, MTHFD1, TMPO, MYCBP, FKBP5, NDC1, NLRP2B, ADISSP, POLR1G, ADI1, OAT, FXN, SDHB, KANSL2, NELFCD, AKT1, NAE1, NUP107, FBXO5, NASP, NUP37,
PIMREG, TFAM, LSM5, ZBTB24, RUVBL2, WDR12, UBP1, ANAPC1, NSMCE4A, HSPE1, NIP7, PPM1G, SMC4, EBNA1BP2, POLE3, XPO1, PPIH, XRCC6, MRPS17, STUB1, MRPS2, NOL8, YEATS4, PUS1, TCERG1,
NOLC1, CYCS, PMPCA, NPR2, OXCT1, PARPBP, URB2, MEMO1, TRIM28, MAK16, POLD1, RRM2, DUT, CHAF1B, UXT, PSME3, DERA, SF3B3, NCAPD2, PGAM4, CSE1L, ITGB3BP, H2AX, TROAP, TFB2M,
ZNF274, TUFM, DUS1L, NUP62, NCAPD3, GYS1, NUP43, STOML2, GINS3, SNRPF, RFC4, GEMIN2, TSC22D3, SSBP1, PRPF38B, NUP160, SNRPB, DPH2, ENTR1, SS18L2, CKS2, CHEK2, C2CD5, MRTO4, CAB39,
RPA3, RBM14-RBM4, TMEM106C, RRP1B, DTYMK, RRM1, RLIG1, SDHAF3, RBL1, PTCD3, CCT7, LRIG1, PCLAF, EZH2, MSH2, NAA15, HAUS7, CENPX, HJURP, NPM3, UMPS, MRPL58, PRPF19, COQ3, TUBA1B,
ZDHHC6, GEMIN6, SIGMAR1, DSN1, RRS1, CHRNA5, SNRPA1, FAM216A, PFAS, PUS7, POLR2L, HMGN1, NME1, YKT6, PAICS, USP39, SHCBP1, PALB2, WEE1, PSME1, GPS1, RGS2, ANP32A, SRSF7, TCOF1,
SLC37A4, KIF18A, CDKN3, TIMM13, PYGL, ZWILCH, HAT1, POP5, CDK2, TRMT5, SLC1A3, FAM111A, SNRPD3, MRPS34, SRSF3, RAN, PDCD2, RAB5C, PRPF31, MRPL46, RPUSD2, UBE2G2, SNRPA, LSM4, PLSCR1,
WDR74, BLM, RMI1, EIF2B1, GEMIN4, POLG2, THAP11, POLR3E, TOPBP1, POLK, FIRRM, PRKDC, METTL8, ARHGAP11A, DEK, ADSL, DNA2, HNRNPA2B1, SMARCE1, LSM2, KIF23, PPP1CC, PYDC1, MRPS27, ZMYM1,
SUPT16H, SNU13, GRPEL1, RNPEP, CCT6A, BAG3, POLR2K, PTGES3, BTBD1, HSD17B10, FABP5, PEX3, CLN6, GAR1, SUCLG2, ELAVL1, NOC3L, IL18, GCFC2, FUS, PPRC1, KDM1A, PRMT1, SNX10, RFC5,
USP1, FBL, NUP93, HEATR3, INTS12, TFDP1, DFFB, THOC7, RALGDS, KIFC1, WDR43, ANP32E, KIF22, PLK4, TMEM14A, DHX30, LAPTM4B, CLUH, SINHCAF, HNRNPM, NIPSNAP2, TOMM22, CCDC51, CCT2, FRAT2,
ARHGDIB, COG2, TWNK, CCT8, RPL26L1, IPO9, SUOX, SHMT1, PUF60, CENPE, NME4, PRMT3, HNRNPR, PSMA2, WDR77, HMGB1, GTPBP8, TMX1, SLC27A5, COQ2, SLC2A4RG, DBR1, KCNA3, MRPL42, ANKRD10,
EFEMP1, ATAD2, TTLL12, CDC23, APPL1, NTHL1, MBNL1, CKLF-CMTM1, ORC6, MPHOSPH9, ACYP1, CCT3, MKI67, SNX5, DHRS11, CAPN15, TUBGCP4, CKAP2, CLNS1A, SYPL1, ABCC4, CCT4, GTSE1, HSD17B11, FN3KRP,
INPP4B, IMPDH2, CS, EIF4E, ACOD1, ADAMTS3, NUP155, PTTG1, POLD2, GLO1, POLR1F, POLA1, SMIM8, TIMELESS, PHB1, SMYD2, DDX39A, TIMM8A, GPN3, TMEM33, NELFB, CUL1, ECD, SRMS, SSRP1,
TUBA1C, FPGS, CDC42EP4, IFITM3, FASTKD5, OSGEPL1, ANXA2, RXYLT1, IFRD2, VBP1, UBL5, PFKM, EIF4A3, MRPS35, ARHGAP15, U2SURP, SMARCC1, NDC80, CENPS-CORT, MRPL4, RAB33B, PDF, MCM9, NDUFB6, DCTPP1,
CNBP, SGK1, ZNF559-ZNF177, DNAAF5, KANSL1, STAT5B, CEBPZ, HARS1, COMMD8, SERBP1, LSM7, PSMA4, TMEM126B, ARMC7, COASY, AGPAT5, COA1, CDC25C, FJX1, MCRS1, TCTA, CSK, TIMM10, SEMA4D, NUDT1,
MED28, ALG6, MS4A6A, CCND3, YARS2, TTI1, UBE3C, PPP1R8, RNF167, HSPA14, ALDH7A1, GRSF1, GTF2H5, TIMM23, TSPAN4, TBP, NUP210, PHB2, PSMG2, RFX7, PRCC, EXOSC9, SPRY1, DDX46, OXSM,
DNAAF2, MRPL23, TRIAP1, BARD1, DEAF1, HMGN4, TP53RK, SETMAR, ENOPH1, GTF2H4, MAT2B, MCAT, CASC3, PIK3R4, UBA3, RPP40, RRN3, IPO4, MRPL17, ZNF813, TRMT61B, DHX9, ADH5, EXO1, CRLF3,
POLE, APEH, NIF3L1, KAT2A, CTCF, PCNT, GMNN, DEXI, NEMP1, EAPP, HSPA4L, SUMF2, SUZ12, GART, PSME2, RFX5, RTF1, GCSH, GNPDA1, EXOSC4, UBE2N, NMU, ELOVL6, NUP42, TBC1D10C,
DDX28, ESRP2, HYAL2, NUFIP1, MAP3K14, DAZAP1, SELENOW, KPNA2, TMEM38B, ATAD5, ERH, ATP5F1D, NXT1, NKRF, CUTC, SLC25A12, CENPF, THEM6, BICD2, LARS2, PYCR3, OXLD1, RFWD3, RYK, ZNF207,
DNAJC9, SAE1, ZNF83, DDX11, DKC1, PSMA3, DNAJC15, REEP5, CCL19, SLC25A46, NAA10, PTPN13, TEFM, HNRNPAB, CAV2, COX16, TEDC2, SMNDC1, MRPL9, IPO7, PSIP1, TMEM177, HMG20B, DENND1C, TRA2B,
DNM1, VDAC3, PAK1IP1, BACE2, CAND1, SLBP, TRIP6, CENPC, SIVA1, SLC5A6, DHX15, MEN1, SERPINF1, CAPRIN1, RPP25, SNUPN, NDUFS3, HOXC6, KRT13, RSU1, ILF3, APH1A, POLR2D, MGP, CSTF1,
IDH3B, MRPS22, RBMX, APEX1, WWTR1, HEATR1, FRG1, PEX11B, SRP9, RPL35, FOXRED2, EXOSC2, NCAPG, IRAK1, SLIRP, CDC123, RCAN2, ZBTB16, GGA3, EPN2, EVL, UBE2E1, PON2, BLCAP, B4GAT1,
HDHD5, PSMB8, MLST8, YWHAH, GDE1, PSMB3, UBE2D1, HOXA5, SORD, LDHD, BORA, MCCC2, HMGN2, NEDD8, MGST2, DNAJC5, COA3, DDX19A, CLTB, NLE1, WBP11, RPL23, HERC6, ANAPC5, RRP15,
ERI2, AIMP1, HMGB3, PPID, H2AC25, NIT2, QTRT2, UTP20, UNC119B, H2AZ1, MRPL15, PCCB, DONSON, XRCC5, MRM2, SUMO2, PAGR1, CDK6, PDK4, PSTPIP2, BAZ1A, SCAP, CCNC, STAT3, BID,
ILF2, SYNCRIP, CKS1B, STARD7, CRYZ, MTA2, VAMP5, CDC37, MAP3K6, FAF1, NPLOC4, TMSB10, QRSL1, CD81, POLR1D, MAPKAPK5, SNRNP40, COX11, NUP54, NPM1, LINC02762, WDHD1, GIMAP6, ATP5MC3, CACYBP,
KIF20B, MSL1, SF3B4, WRAP53, CIAO1, CAVIN2, LIPT1, WDR18, PCBD1, ABITRAM, SF3A1, NABP2, RGS1, ZNF512B, MAGEA12, FANCG, PIK3R3, MAT2A, MTERF3, DDX54, ABHD11, CSTF2, TMEM186, MRPL11, NDUFC1,
TOE1, SUMO4, PLAC8, CAPN7, UBAC1, FBXW2, FASTKD1, ITPA, SKA1, JADE2, NETO2, PNPO, BLMH, SPAG5, MS4A4A, GLOD4, PRMT5, PDCD11, LAS1L, ORC3, CASP8AP2, BUB1, NDFIP1, TUBA1A, UBE2S,
LOC128966570, ASB9, MRPL39, RPL36, LRPPRC, MTPAP, EXOSC5, ATP5F1B, WDR73, RSAD1, SNRPC, CTNNAL1, FBXO17, SKIC8, CAMK2G, AFG3L2, IFT57, CENPI, PPA2, UBTF, THUMPD2, TGFBR2, PMS1, RRP9, DENR,
AAAS, NDUFA3, RAD51, PEBP1, SLC25A2, DCXR, TOR3A, CBFB, PRR15L, CXCL10, CAAP1, MDN1, HPRT1, TEX10, POLR1E, PSMC3IP, ISG20L2, MRFAP1L1, MPHOSPH10, CHCHD7, PRP4K, ABT1, GLRX5, ZNF692, LAGE3,
TSPYL1, DLAT, GYG1, DNPH1, CPSF6, DDX56, EED, CHPT1, RPS6KA4, EIF3B, MPZL2, CCNB1IP1, GPSM2, RAD54L, PISD, GOLM1, CETN3, LIAS, UBAP2L, PPA1, CLEC16A, KRT4, SERPINB13, POLR2E, ZNHIT6,
GALP, YTHDF2, ARMC1, CFI, TRIM14, MYO5C, HNRNPUL1, EIF2S1, ICE1, MEX3D, CCT5, ASCC3, TMEM70, GTPBP3, PUM2, EXOSC8, HAUS4, CDC25A, METTL16, DFFA, NDUFB3, OLA1, GTF3C2, TDP1, NHERF1,
TMEM100, LCP2, GALNT11, ARL6IP1, FHL5, E2F8, TRMT112, KARS1, LIN9, HTD2, PLS1, CABIN1, FASTKD4, TSFM, TMX2, RNF138, RPAP1, RAPGEFL1, COTL1, F2R, ARHGDIA, BRCC3, NOAZFP, PSMD3, SMARCD1,
SMC3, HSDL2, CDC40, UTP18, ATP5PF, ARHGAP8, CCDC59, MTCH2, TTC19, NIPSNAP1, SRI, UCKL1, NOC4L, MED24, BCLAF1, PFN1, TARP, TUBB4B, EMC8, GMPR2, HSPD1, RPS21, MRPL35, METTL17, TM7SF3
